Gene set: TSFM
Species: Homo sapiens
Database: Harmonizome dataset CM4AI KOLF21J CRISPRi Gene Perturbation Atlas
Description: Ts translation elongation factor, mitochondrial. This gene encodes a mitochondrial translation elongation factor. The encoded protein is an enzyme that catalyzes the exchange of guanine nucleotides on the translation elongation factor Tu during the elongation step of mitchondrial protein translation. Mutations in this gene are associated with combined oxidative phosphorylation deficiency-3 syndrome. Alternate splicing results in multiple transcript variants.[provided by RefSeq, Mar 2010] (NCBI Entrez Gene Database, 10102)
Set type: gene perturbation
Association: gene-gene perturbation associations by differential expression of gene A following perturbation of gene B
Measurement: gene expression by RNA-seq

Increased expression (209):
MYO7B, LRRC14B, CCL5, GJB4, LRRC53, DAPP1, SLC30A4, GPR25, ADAD1, SIRPB1, KRT23, KNG1, CLEC12A, DNAJC5G, ASB15, USP26, JAG1, CTRC, ADGRE3, SCN2B, GIMAP4, CA6, LDHC, SPACA1, MYL4,
UBASH3A, EPHB3, PMCH, CCDC87, PRSS21, LUZP4, ATP1A4, TAS2R13, OR12D2, C11orf87, SPRR1B, ASMT, NPIPA8, B3GNT6, SLC37A2, IL2RA, MEIG1, COX4I2, ZNF593OS, TREX2, ZNF705A, HTR3C, ARL14EPL, GATA2, LTK,
PRG4, ASIC4, TAF9B, SPRR2A, DUSP8, C20orf204, IHO1, UBE2L5, H2BW2, CFAP157, HJV, ERVW-1, GBP3, LRRC71, FMR1NB, CXCL11, C3orf80, CIMIP2B, BCL9L, ARL5C, OR2A25, GRXCR1, NRN1, IL6, OR2L2,
SLC12A3, OPN4, C6, C9, CELA2A, MS4A13, CLDN22, ARMS2, NPFF, NCBP2L, PRSS55, GLT1D1, HOXD3, F2RL3, SPINK9, PAGE4, MAB21L1, IRGM, POU2AF1, EMP1, WFDC6, KLF2, IL12A, SCGB1A1, PYHIN1,
KCNK9, AMIGO1, UBQLN3, ANKRD63, GLOD5, C2orf66, IFNL4, CLEC18C, RGCC, PFN4, NYX, SLC25A31, IL27, KRT36, HPGDS, TM4SF19, WNT2, MB, LHX9, NT5C1B, SLC22A24, FBXO47, LENEP, PLCD4, CHRNA2,
HLA-DQA1, SLC4A1, CCL4L2, DLX3, BTG4, TAS2R43, APOL4, ABRA, GHRH, RNF148, CYP3A43, OR6B3, MAGEC3, KRTAP8-1, TGM4, OR10G3, PPP1R3G, LRRC38, NLRP6, ANHX, ACKR1, SUN3, CHAD, CMPK2, CACNG3,
G6PC2, MAEL, FITM1, ANXA2R, RUNX3, NOMO1, TEKT3, PLPPR1, PABPC1L2A, UBE2E1, HEXB, KIAA0586, NOLC1, GJD3, HDIP1, FHL3, TMEM260, PRRC2B, SOAT1, LIPG, EEIG2, SMIM10L1, NABP1, TBL1XR1, TFB2M,
EP400, TEX46, SYNC, INPP5J, DIAPH1, BBS5, TFG, RERGL, DR1, NDUFA10, GTF2E1, OCM, SLC12A2, PCDHGA3, USP50, SLC25A45, VSTM2A, PARP12, PRRG1, KYNU, CENPP, SMCO4, COL7A1, KCNJ8, GTPBP1,
ELL2, MED16, UBA2, NRXN1, ABCB7, ITPRIPL2, CLDND2, SMG6, RAB11FIP5

Decreased expression (115):
HSD17B13, CAPN9, PCDHGA1, ENTPD8, C1RL, SPINK6, OLFML1, PSORS1C1, AHNAK2, C5AR2, POLD3, SPOCK2, EFCAB3, SEMG1, PCDHA5, GBP4, EPPIN, FAM151A, SPACDR, PLA2G2A, BMP5, ASCL2, PIWIL1, OTOP2, PAX6,
PWWP3B, KLK4, TMOD4, KCNJ10, GRM6, ZNF436, GARIN5A, ENTPD7, RAD9B, PTDSS2, SAP25, ZDHHC1, GPR37, TSFM, UQCRQ, CHCHD2, TSPAN12, RXFP1, SLC10A4, NFATC4, NTSR1, NME5, RPL5, CREB5, SELENOI,
TMEM50B, RGS19, ZNF383, MIF4GD, UBR1, PPP1CA, REDIC1, EPDR1, BCAT2, PYY, STXBP5, ZNF347, OPHN1, PGAP2, RHOA, TFEB, RP9, OR2A7, HLA-DOB, DPPA3, AP2M1, HNRNPA2B1, BRPF3, PGBD5, CHLSN,
GAB3, GADL1, AP3M2, DCAF16, EPM2AIP1, KCTD11, IFI16, ST3GAL5, PXYLP1, CBFB, TRIM45, EGF, DZIP3, TMEM25, PAICS, DZIP1L, MMADHC, SSBP1, NRBF2, UPF2, KRTCAP2, B2M, ZNF22, MOXD1, SPOPL,
SCARB1, STK35, MKRN1, HSP90AB1, DDRGK1, PDAP1, PAQR3, TANGO6, MRPS5, CD37, KCNK12, TMEM250, ZDHHC21, HYCC1, SATL1
